# Ligands Encoding Genes Enriched In OPCs PMID25186741

Organism: Mus musculus
Source: Enrichr library HDSigDB Mouse 2021
Set type: gene signatures collected for Huntington's disease research
Resource: https://www.hdinhd.org/

Genes (20):
- C1ql3 (C1q-like 3)
- Smoc1 (SPARC related modular calcium binding 1)
- Il1rap (interleukin 1 receptor accessory protein)
- Igsf21 (immunoglobulin superfamily, member 21)
- Gsn (gelsolin)
- Qpct (glutaminyl-peptide cyclotransferase (glutaminyl cyclase))
- Olfm2 (olfactomedin 2)
- Dscam (DS cell adhesion molecule)
- Nptx2 (neuronal pentraxin 2)
- Gpc5 (glypican 5)
- Emid1 (EMI domain containing 1)
- Chga (chromogranin A)
- Timp4 (tissue inhibitor of metalloproteinase 4)
- Nxph1 (neurexophilin 1)
- Spon1 (spondin 1, (f-spondin) extracellular matrix protein)
- Matn4 (matrilin 4)
- Brinp3 (bone morphogenetic protein/retinoic acid inducible neural specific 3)
- Vcan (versican)
- Tnr (tenascin R)
- Scrg1 (scrapie responsive gene 1)

Study: PMID:25186741
